Gene list: Menadione_SW 900
Species: Homo sapiens
Database: Harmonizome dataset Tahoe Therapeutics Tahoe 100M Perturbation Atlas
Description: Menadione perturbation in SW 900 cell line (Tahoe Therapeutics)
Set type: drug perturbation
Association: gene-drug perturbation associations by differential expression of gene following drug perturbation
Measurement: gene expression by RNA-seq

Increased expression (100):
PTGS2 TRIO CYP1B1 CXCL8 SOS1 GBE1 STC2 HSP90B1 CD109 NRG1 NPM1 HSP90AA1 HIPK2 CADM1 P4HB FNDC3B SLC5A3 POTEF HSP90AB1 NAMPT MRPS6 FBN1 EREG TXNRD1 AKAP12
PDIA3 FAM13A P4HA1 PLIN2 KCNMA1 PLOD2 RBPJ RUNX2 TPM3 MYOF LIMCH1 PTK2 ENO1 APLP2 VEGFA B2M BIRC6 LRBA ESYT2 PKM ZNF292 TIPARP GOLGA4 MTR FAT1
SOD2 BIRC3 SUCO GPRC5A UBA6 PDIA6 ZFP36L1 KMT2C UGCG FLNB YWHAZ MEF2A TRAM1 PHLDA1 AHRR BNIP3L PAG1 LPP TXNIP YWHAG HDGF ANXA5 ZNF638 LYST RNF145
INSIG2 DENND5B NDRG1 ERRFI1 SECISBP2L ADAM17 ZBTB1 ARRDC3 SEC23A SLC2A3 HSPA9 YWHAE CCNL1 CENPF ARHGAP35 CTNNA1 PTPRJ MGAT5 TMF1 DOCK5 ATL2 RIOK3 HPS3 HNRNPU APBB2

Decreased expression (100):
- GAPDH (glyceraldehyde-3-phosphate dehydrogenase)
- FN1 (fibronectin 1)
- EXT1 (exostosin glycosyltransferase 1)
- VCL (vinculin)
- NTN4 (netrin 4)
- OSMR (oncostatin M receptor)
- TMSB10 (thymosin beta 10)
- MT2A (metallothionein 2A)
- CDH11 (cadherin 11)
- HLA-B (major histocompatibility complex, class I, B)
- CD55 (CD55 molecule (Cromer blood group))
- GLIS3 (GLIS family zinc finger 3)
- RAB31 (RAB31, member RAS oncogene family)
- NHS (NHS actin remodeling regulator)
- TFPI (tissue factor pathway inhibitor)
- TPT1 (tumor protein, translationally-controlled 1)
- TOP1 (DNA topoisomerase I)
- PALLD (palladin, cytoskeletal associated protein)
- KSR1 (kinase suppressor of ras 1)
- NCOA7 (nuclear receptor coactivator 7)
- ATP2B1 (ATPase plasma membrane Ca2+ transporting 1)
- WWTR1 (WW domain containing transcription regulator 1)
- ACTN4 (actinin alpha 4)
- NRP1 (neuropilin 1)
- ELL2 (elongation factor for RNA polymerase II 2)
- B4GALT5 (beta-1,4-galactosyltransferase 5)
- CD44 (CD44 molecule (IN blood group))
- SMURF2 (SMAD specific E3 ubiquitin protein ligase 2)
- FOXP1 (forkhead box P1)
- SIPA1L1 (signal induced proliferation associated 1 like 1)
- ZC3HAV1 (zinc finger CCCH-type containing, antiviral 1)
- FNDC3A (fibronectin type III domain containing 3A)
- ARL6IP1 (ARL6 interacting reticulophagy regulator 1)
- KCNQ5 (potassium voltage-gated channel subfamily Q member 5)
- WSB1 (WD repeat and SOCS box containing 1)
- IFI16 (interferon gamma inducible protein 16)
- SEPTIN9 (septin 9)
- ABCA1 (ATP binding cassette subfamily A member 1)
- RPLP1 (ribosomal protein lateral stalk subunit P1)
- FHL2 (four and a half LIM domains 2)
- ANKRD28 (ankyrin repeat domain 28)
- GPCPD1 (glycerophosphocholine phosphodiesterase 1)
- RPL35A (ribosomal protein L35a)
- ASPH (aspartate beta-hydroxylase)
- ETV1 (ETS variant transcription factor 1)
- MYO10 (myosin X)
- LOC112694756 (uncharaterized LOC112694756)
- RIGI (RNA sensor RIG-I)
- AHNAK2 (AHNAK nucleoprotein 2)
- NECTIN2 (nectin cell adhesion molecule 2)
- EGR1 (early growth response 1)
- TNNC1 (troponin C1, slow skeletal and cardiac type)
- BICD1 (BICD cargo adaptor 1)
- GLCCI1 (glucocorticoid induced 1)
- LTBP1 (latent transforming growth factor beta binding protein 1)
- RPS19 (ribosomal protein S19)
- PLCB1 (phospholipase C beta 1)
- FTL (ferritin light chain)
- CRIM1 (cysteine rich transmembrane BMP regulator 1)
- AOPEP (aminopeptidase O (putative))
- CHST15 (carbohydrate sulfotransferase 15)
- PELO (pelota mRNA surveillance and ribosome rescue factor)
- RRBP1 (ribosome binding protein 1)
- YBX3 (Y-box binding protein 3)
- SDC2 (syndecan 2)
- ITGA2 (integrin subunit alpha 2)
- ITGA3 (integrin subunit alpha 3)
- PTMA (prothymosin alpha)
- SMOX (spermine oxidase)
- SPRED2 (sprouty related EVH1 domain containing 2)
- FTH1 (ferritin heavy chain 1)
- STAT1 (signal transducer and activator of transcription 1)
- SYT1 (synaptotagmin 1)
- HS2ST1 (heparan sulfate 2-O-sulfotransferase 1)
- NXN (nucleoredoxin)
- MAP3K5 (mitogen-activated protein kinase kinase kinase 5)
- SOX4 (SRY-box transcription factor 4)
- RPS21 (ribosomal protein S21)
- TGFB2 (transforming growth factor beta 2)
- NPAS2 (neuronal PAS domain protein 2)
- CRK (CRK proto-oncogene, adaptor protein)
- ARF1 (ARF GTPase 1)
- RAB10 (RAB10, member RAS oncogene family)
- RNF213 (ring finger protein 213)
- TGFBR2 (transforming growth factor beta receptor 2)
- TSHZ3 (teashirt zinc finger homeobox 3)
- NAV1 (neuron navigator 1)
- MX2 (MX dynamin like GTPase 2)
- IER3 (immediate early response 3)
- ERN1 (endoplasmic reticulum to nucleus signaling 1)
- STAU1 (staufen double-stranded RNA binding protein 1)
- NR3C1 (nuclear receptor subfamily 3 group C member 1)
- PITPNC1 (phosphatidylinositol transfer protein cytoplasmic 1)
- MKLN1 (muskelin 1)
- BASP1 (brain abundant membrane attached signal protein 1)
- ITGB5 (integrin subunit beta 5)
- RBMS1 (RNA binding motif single stranded interacting protein 1)
- TMEM263 (transmembrane protein 263)
- KLF10 (KLF transcription factor 10)
- EIF1 (eukaryotic translation initiation factor 1)
